# DMR1-U2 Skeletal Muscle Knockout GSE80128

Organism: Mus musculus
Source: Enrichr library RNA-Seq Disease Gene and Drug Signatures from GEO
Set type: genes differentially expressed between conditions of a GEO RNA-seq study
Resource: http://www.ncbi.nlm.nih.gov/geo/

Up-regulated or higher (498):
Map3k20, Nbeal1, Rpl15, Man1a, Acadl, Ptp4a1, Herc2, Nfat5, Pan3, Tmem182, Ldb3, Ctdsp2, Ube3a, Ankrd2, Nop53, Akap11, Rps24, Kdm5a, Rps27, Myot, Hif1an, Numa1, Nsd1, Pign, Gm43540,
Ncapd2, Akap13, Tcf25, GM21897, Rps4x, Ppp1r12b, Rock2, Arhgap21, Cd36, Hectd1, Srsf5, Agpat3, Scn3b, Macf1, Eif4b, Abca8a, Tnpo1, Slc27a1, Prkd3, Rps14, Acox1, Sp1, Eci2, Chd2, Egfr,
Gm28661, Idh2, Mlip, Phip, Aatk, Mtdh, Zfp704, Grip2, Stag2, Jph1, Rps19, Dlk1, Usp29, Smg1, Rps9, Med12, Rps8, Tpt1-ps3, Slc38a2, Tmem245, Kmt2c, Ubr2, Vwa8, Bmpr1a, Med13l,
Hif3a, Gm29216, Gm15459, Igf1r, Gm17132, Acadvl, Eeig2, Chd4, Fhl1, Pkd1, Zfr, Cul7, Fem1a, Hnrnpl, Arhgef12, Mycbp2, Igf1, Foxo3, Nbr1, Cep350, Plin4, Slc25a20, Leng8, Lama2, Csnk1a1,
Ednrb, mt-Co1, Rps15a, Sema5a, Sf3b1, R3hdm1, Rps18, Rps23-ps1, Aspn, Gnas, Ahcy, GM15662, Rpl35a, Col5a3, Mybpc1, Cat, Bnip3, Map1lc3b, Oga, Plin5, Pabpc1, Tfdp2, Plec, Slc38a6, Stom,
Rpl26, Col4a1, Lamb1, Erbb2, Gm37515, Rps15, Cd44, Hdc, Notch2, Tm6sf1, Ankrd11, Rps5, Afdn, Ahnak2, AC152063, Usp9x, Pik3r1, Iqgap1, Tsc22d2, Celf2, Ubr4, Mga, Col4a2, Rab3gap1, Son,
Peg3, Slc25a34, Srl, Rps3a1, Tgfbr3, Vldlr, Kremen1, Syne2, Pcnt, Fbn2, Acta1, Tet2, Nipbl, Acsl1, Nisch, Nopchap1, Sptb, Etfdh, Sorbs2, Rack1, Stard9, H1f2, Slc25a4, Ranbp2, Acot1,
Ip6k1, Gm15500, Srrm2, Rpl6, Gm17131, Kmt2d, Dst, Acaa2, Serinc3, Nf1, Sptan1, Rpl13a, Vps13d, Mlxip, Man2a1, Pdlim5, Lamc1, Hnrnpu, Gpc3, Il6st, Aff4, Fkbp5, Ccnt2, Slc12a6, Fabp4,
Hadha, Rtl1, Angptl4, Des, Ncam1, Bace1, Ddb1, Rb1cc1, Rab12, Mdm4, Tpt1, Ep300, Ttc3, Med13, Limd1, Ccnl2, Akap9, Pank3, Ash1l, Dmd, Kmt2a, Pde4dip, Rpl7, Net1, Setd2,
Col5a1, Sorcs2, Ndrg2, Birc6, Obscn, Scarb2, Kmt2e, Zdbf2, Trio, Huwe1, Hipk3, Tln2, Rpl13, Lox, Rpl22, Lrp6, Rplp1, Brwd1, Cpt1b, Rpl21, Kdm2a, Rpl23, Bcam, Pink1, Alpk2,
Bmpr2, Ncor1, Rps2, Clk1, Itm2b, Zeb2, Ralgapa1, Wdr26, Psap, Sesn1, Erbin, Zfand5, Ca3, Svil, Pdpk1, Dcaf8, Rpl4, Myh7, Selenop, Mylk2, Lrp1, Nedd4, Nktr, Rpl19, Fat4,
Adamts1, Ppp2r5a, Glul, Rpl3, Xrn1, Gm42785, Fstl1, Fat1, Vim, Zbtb16, Ank2, Xirp1, Mbnl2, Eif3e, Postn, Tnxb, Gm42927, Rbm39, Adgrf5, Cpt1a, Qki, Pnpla2, Pde4d, Calcrl, Rps12-ps3,
Cab39, Dync1h1, Ablim1, Ubn2, Hipk1, Phc3, Retreg1, Myh1, Cavin1, Nav3, Mlycd, Lrrc58, Rpl17, Plxnb2, Dag1, Creb5, Rpl18a, Ddx17, Irf2bp2, Tnks2, Ddi2, Fgd4, Fbln2, Acacb, Gm7536,
GM21962, Acot2, Fryl, Hsp90ab1, Fn1, Hbp1, Rmnd5a, Acadsb, Tln1, Rpl10-ps3, Hspb1, Itih5, Agtr2, Klhl24, Calcoco1, Rps7-ps3, Tppp3, Slc7a2, Cnot6l, Gm10275, Fbn1, Ankrd17, Chd6, Spag9, Lmna,
Col23a1, Insr, Wnk1, Ppp2ca, Mpdz, Rpl8, Inpp5k, Rps17, Ank3, Ubr5, Ctsd, Ppp1r9a, Myo18a, Phldb1, Tns1, Pi15, Eef1a1, Usp25, Rpl37a, Utrn, Dlc1, Igf2, Art3, Ivns1abp, Gm21092,
Rpsa, Pdgfra, Obsl1, Usf3, Ctnnd1, Dock9, Mbnl1, Stt3b, Amotl1, Zfp568, Tsc22d3, Picalm, Rps10, Baz2b, Rapgef2, Ubr3, Ago2, Atp1a1, Ccdc50, Noct, Kidins220, Tmbim1, Tmcc1, Atp13a3, Prpf19,
Npm1, Luc7l2, Mkln1, Ybx3, Fubp1, Gsn, Trim35, Hadhb, Bptf, Igf2r, Decr1, Lars2, Sqstm1, Cpd, Eif4a2, Enah, Ahnak, Rpl23a, Myo18b, Pappa, Mybpc2, Abca1, Rpl10, Flnc, Kdm7a,
Txnip, Rpl32, Clpx, Cmya5, Slc6a6, Cep170, Ccdc107, Gm42669, Irs1, Rpl9, Zfp644, Trrap, Tacc2, Sln, Ski, Gm45038, Eef2, Ech1, Sptbn1, Mtrnr2l7, Rpl24, Rps6, Ino80d, Plagl1, Tnrc6b,
Raph1, Amot, Klhl41, Axl, Myom2, Lnpep, Cox7a2l, Nid1, Deptor, Piezo1, Tbc1d4, Setd5, Rps3, Krit1, Pdk4, Ubxn7, Lpl, Usp34, Ogt, Spock2, Pdzd2, Tmem106b, Rplp2, Crat, Rplp0,
Hp1bp3, Mib1, Rsrp1, Slc12a2, Gprasp1, Col3a1, Klf6, Taok1, Atp2a2, Sorbs1, Zim1, Zmynd11, Rbm5, Fbxo32, Tmem72, Rps20, Col12a1, Crebbp, Chd7, Rpl10a-ps1, Phf3, Rpl14, Tpm3

Down-regulated or lower (498):
Gm5641, Stip1, H1f5, Atp1a2, Cbx5, mt-Nd5, Odc1, Hmgb1, Slc25a11, Mdh1, Phldb2, Gatm, mt-Cytb, H4c1, Aldh18a1, Kera, Calu, Hmcn2, H4c2, Coxfa4, Pgk1, Bag2, Sparc, Itgb1bp2, Actb,
Camk2a, Slc25a12, Tnmd, Laptm4a, Gamt, Ckap4, Tpm4, Ran, Smc6, Actn2, Got1, Anp32e, mt-Atp8, Prdx2, Cdh5, Nrep, Ank1, Tmsb4x, Fbxl22, Map7d1, Golim4, Polr2m, Atp2a1, Col15a1, Ccn4,
Wls, Pdia3, Zfp185, Nrk, Psmc1, Capn3, Oaz1, Hbb-bt, Apln, Tuba1a, P4hb, Maged2, Ndufb9, H2bc12, Afap1l1, Adam19, Eno1, Ccng1, mt-Atp6, Calm1, Gars1, Eif2s2, Gm10123, Myh10, Mlec,
Mthfd2, H4c6, Col9a1, Igsf1, Myl1, H1f0, Col9a2, Casq1, Nfix, Mki67, Ppp1r3c, Slc37a4, Hspg2, Ky, Tcaf1, Col24a1, Larp4b, Fam78a, Brd3, Rrad, Tspan9, Fhod3, Hnrnpab, Itm2a, Nucleolin,
H1f4, Ryr1, Atp5mc3, Myh8, Asb2, Eif4e, Rps7, Hba-a2, Psmc5, Smarca4, Arf4, Dnm1l, Rnf213, Clcn5, Calr, Ywhae, Hdlbp, Sh3bgr, Cd63, Tnc, Jpt1, Asns, Myl9, Hapln1, Vcp,
H3c15, Nudt3, Ehbp1l1, Yars1, Serp1, Fndc5, mt-Nd3, Pgm2, Ywhag, Slc25a3, Xpo1, Oxct1, Myl2, Prr32, Pak1, Kdelr2, Usp28, Frzb, Gask1b, Eprs1, Cyc1, Actn3, Uqcrc2, Dlst, Dhrs7c,
H2bc18, Sypl2, Tuba1b, Zfp106, Sytl2, H2bc11, Rrbp1, Ptp4a2, Trak1, Dcn, Nucks1, Cd93, Fsd2, Eef1a2, Tpm2, Cox6a2, Xirp2, Actr2, H3f3b, Dmpk, Suclg1, Camk2b, Col14a1, H3c7, Pdhb,
Akr1a1, Col1a1, Tet1, Arhgap36, Pxdn, H2bc3, Atp5pb, Hivep2, Igfbp7, Hrc, C1qtnf3, Ckm, Tmsb10, Got2, Hnrnpm, Hnrnpa2b1, Dcaf7, Rps16, Tnni2, Col11a1, Lgals1, mt-Co3, Cacna1s, Dld, Smoc2,
Shisal1, Col1a2, Col16a1, Actg1, Immt, Gpd1, Anxa6, H2bc6, Cct8, Col9a3, Lars1, mt-Nd1, Tnnc2, Lsm12, Pkia, Mdh2, Serpinh1, Cfl2, Clasp1, Pcna, Col10a1, Col2a1, Tnnt3, Ddost, Trdn,
Ppib, Pcyt1a, mt-Co2, Csde1, Thbs2, L2hgdh, Celf1, Matn1, Ergic1, Arf1, Ipo5, Mef2c, Tpi1, Atp5mf, Tgfbi, Lrrfip1, Ampd1, Mapre1, Abcc9, Palld, Marcks, Pfn1, Atp1b4, Fmod, Edem3,
Myh2, Wdr1, Gapdh, Atp5pd, Htra1, H2ac18, Cacnb1, Trp53inp2, Fscn1, Mylpf, Arl6ip5, Uqcrc1, Eef1g, Gpd2, Atp5po, Tuba4a, Egfl6, Ndufs2, H3c2, Bin1, Atp5f1a, Hba-a1, Top2a, Rps6ka2, Hjv,
Dclk1, Rhoq, Myo1b, Txndc5, Art1, Niban1, Fkbp9, Rtn4, Smyd1, Lum, Surf4, Eif5a, Akr1b1, Acan, Ogdh, Prnd, Sdha, Flna, Ehd4, Kpnb1, Cnn2, Tnnt1, Rgs5, Scd2, Kcnb1,
Srf, Copb2, Ctnnbip1, Hspd1, Ldha, Gbf1, Cdv3, Ptn, Vdac1, Cox6b1, Tmem38a, Angptl1, Kctd12, Ndufs1, Calm3, Ptma, Hmgn2, Vash2, Atp5me, Rcn1, Mrfap1, Tpm1, Tmod1, Cox5a, Itgb1,
HIST1H2AP, Eno3, Tnni1, Atp5pf, Drap1, Sec61a1, Eml1, Armcx4, Akap6, Hmgn1, Tcf4, Rps16-ps2, Myom3, Myh4, Cs, Tubb6, mt-Nd6, Klhl31, Serbp1, mt-Nd4, Hbb-bs, Uhrf1, Cct3, Sdhd, Myh9,
Hnrnph1, Mlf1, Mest, Eln, Dnmt1, Prkaca, Pygm, Hspb7, mt-Nd4l, Gga2, Nfib, Vdac3, Jph2, Plcd4, Olfml2b, Ckmt2, Col6a1, Ubb, Stbd1, mt-Nd2, Cfl1, Atp5f1b, Sar1a, Ddc, Lmod3,
H3c11, Hspa8, Unc45b, Rpn2, Rcn3, Ndufb10, Dynll2, Acta2, Rbfox2, H1f1, Mpi, Arhgdia, Klhl23, Iars1, Psmc3, U2af2, Arpp21, Nudt4, H3c3, Tubb5, Tceal7, Psmd2, Calm2, Tra2b, H3c1,
H4c18, Smtnl2, H2ac13, Vcan, Casq2, Ppp1r14c, H2az1, Smtn, H1f3, Mars1, Dnajc7, Ak1, Cdc34, Reep1, Pfkm, Mfap4, Tmx4, Col11a2, Angptl2, Cdk4, Idh3a, Col22a1, Nars1, Rassf3, Dnmt3a,
Nes, Gnb1, Ppia, Myl6, Eif4g2, Pgam2, Traf3, Pcolce, Prepl, Tceal3, Fras1, Col6a6, Actc1, Ubac1, Sema3c, Ksr1, Ttn, Col6a3, Hnrnpa1, Filip1l, Srpk3, Frem2, Agl, Ola1, Dpysl3,
Nexn, Ccn3, Uso1, Hspa9, Rragd, Myh3, Tmed9, Fkbp3, Cars1, Eif3a, Azin1, Atp5mc1, Pik3c2b, Spon2, Fndc1, Gys1, Thbs4, Myl4, Ddx3x, Fh1, Ndufv2, H4c4, Pik3r3, Cacna2d1, AW551984,
Tubb2a, Naa50, Tfrc, Nfic, Eif3c, Pkm, Psmb7, Fat3, Tmem233, Rbm3, Emilin1, Maged1, Col6a2, Aars1, Serf2, Phkg1, Tubb4b, Pja2, Fxr1, Morf4l2, Usp13, Zbtb18, Bgn

Study: GSE80128
